IP6K2
Homo sapiens, Enrichr library LINCS L1000 CRISPR KO Consensus Sigs

Set type: genes differentially expressed after knockdown, knockout, mutation or overexpression of the named gene
Resource: https://maayanlab.cloud/sigcom-lincs/#/Download

Up-regulated or higher (246):
PTCH1, IGF2BP3, SLC26A2, BPHL, DDX23, FBXL14, TRIM9, SH3GL2, ISOC1, CLDN3, FASN, SLCO3A1, SV2A, NKX2-2, SEC14L1, ZC3H11A, RBM38, TENT5A, BEX3, CHD8, ANKRD11, DNAJA1, NKX2-1, MTCL1, COL4A5,
CELF1, CAMTA1, LRIG1, THBS4, INPP5A, ESR1, RXYLT1, CACNA1A, MKNK2, ATP2B4, ESF1, L1CAM, ICMT, RREB1, MT1M, PCSK1, TRIM44, SORL1, VTCN1, GNAS, HOXC10, SLC24A3, MLC1, SFTPA2, LPCAT1,
NLGN1, E2F8, SYCP2, OGDH, CADM1, CELSR1, ESYT1, SHMT1, MAN1A2, TSPAN13, EMX2, HSPA5, TAOK3, SSX2IP, PLIN2, TFAP2C, HPD, CNR1, CD40, NFATC3, FARP1, ARID1A, HMGN5, TARP, P4HB,
HNRNPA2B1, DHFR, ZMYND8, CYP2E1, KANK1, CTNND2, CASP7, SCGB2A2, SLC5A6, ENPP1, SCGB1A1, NAV2, STIP1, TMBIM6, SETD5, VLDLR, COL9A2, ADCY1, PCSK1N, PNN, ABAT, PAM, OLFM1, MGRN1, HNRNPH3,
SRPRA, SYNE2, TOP1, ACP2, CSPG4, AKAP8, VANGL1, RETREG1, SLC7A5, SCN3A, USP11, DNMT1, U2AF1, PPM1H, NCOA3, TGFBR3, REEP1, CYB5R2, TMEM131, APOD, MAP7, PXDN, THOC2, ST3GAL1, RAD23B,
CDV3, CAMK2B, FUS, HSPB8, OBSL1, FBXO11, PPFIA4, INSM1, CHD7, EFR3A, RBM34, ZHX2, GANAB, DLX5, NUDT9, NPIPA1, CBFA2T3, RAD23A, SCGB2A1, SYT17, REV3L, HYOU1, TXNIP, SCRIB, PILRB,
LMO3, HTATSF1, ELAC2, MAVS, NAA15, TRIO, BTBD3, MAP9, ESRP1, SYT1, ASCL1, MBOAT7, HNRNPA3, CCN3, RALGDS, TUBB2B, IRX5, KBTBD11, CGA, NVL, ERGIC2, ABCA3, CCKBR, SRSF4, MLXIP,
TARDBP, CALML5, NFIC, STK10, BCLAF1, MARF1, TESC, PCBP2, FABP7, FOXC1, RRS1, SMARCC2, RNF167, DNAJA3, FAM120A, EIF5B, DCLK1, SERPING1, RRM2, NFASC, GRIA2, MLEC, HUWE1, MGLL, HSP90B1,
RMND5A, PDPK1, PDXDC1, USP47, ZDHHC11, PHIP, PRUNE2, ZIC1, HAL, MPO, RAP1GAP2, CACNA2D2, APLP2, FGFR1, TSPYL5, FNBP1, SMARCA4, BRD4, MS4A3, RET, PPP1R1A, LRRFIP1, GPM6A, HOMER3, EEF1A2,
EPB41L2, OXTR, VGF, ATP2A2, SLTM, SLC38A2, DUS1L, AMDHD2, SPRED2, EPCAM, TSPYL2, TBL1X, MYO6, HOXC6, PAX5, MSX1, ARNT2, ZNF638, CBX5, SCGB1D2, ILF3

Down-regulated or lower (243):
C1QB, NID2, SLC4A4, ABCC3, RGS1, S100P, GIMAP6, LY96, GPR65, RARRES1, CSTA, UBE2D1, HNMT, BAMBI, AKR1C3, LY86, MDFIC, ADO, ADH5, ANXA4, SLA, ASPH, CXCL8, CX3CR1, CYP3A5,
GJA1, TFF1, CD53, REG1B, AKR1B10, CXCL1, EFNA1, SGCE, OLFM4, CEACAM6, FCGBP, STEAP1, SAMSN1, AKR7A2, VSIG4, COX7B, WASHC3, ALOX5, MAF, CD93, HMGCS1, RGCC, PTX3, BCL2A1, VCAM1,
MRPS16, LST1, CIAO2B, MAGEA6, ITGAM, PDZK1IP1, CXCL5, GPX2, SPINK1, CYTIP, JPT1, TM4SF1, PRDX4, SERPINB6, BTK, ALOX5AP, SPRR1A, EFNB2, SERPINB9, RCAN1, LXN, PLK2, CLEC4A, ARL4A, CHI3L1,
CCL20, S100A8, AREG, ACSL4, GSTP1, C5AR1, EGR2, SERPINA1, UPP1, PHLDA2, PDCD10, TCN1, ETHE1, PLBD1, CLIC5, GSTO1, IL1RN, SMCO4, F2RL1, IFITM2, CLDN10, LPAR6, SESN1, KLK6, IGFBP4,
IQGAP2, PIR, CD14, FPR1, RNASE6, GNAI1, AGR2, ID3, EPS8L3, EFEMP1, LACTB2, KLK11, IL7R, TSPAN8, FXYD3, KRT17, LYZ, TSPO, DHRS9, TM4SF4, VNN1, HK1, MUC5B, TP53I3, NAV3,
ADIRF, CXCL2, SCML1, DCTN3, IFT20, REG1A, BIRC3, COL5A2, SFN, PLAU, ADD3, ETFB, PSMB3, RGS4, CDH17, C1QA, EDN1, PI3, SKP1, KYNU, RPA3, MSR1, GIMAP4, SLC46A3, GPR183,
TST, NQO1, CD69, GNG10, DEFB1, CYBRD1, ALDH1A1, GLIPR1, CCN1, MDK, AKR1C1, PIK3IP1, COL5A1, COX5B, AKR1B1, VSNL1, COX7A1, FCGR2B, GCA, SERPINB5, ANPEP, DIPK1A, PRSS3, BLVRB, BMP4,
FCER1G, APOLD1, SLC7A11, DCXR, PLAC8, ACTA2, TPST2, AHR, UCHL1, CCL4, RTP4, THBS1, HPGDS, APOBEC3G, JCHAIN, MS4A6A, ICAM2, HEPH, TRIM29, KRT14, ACP5, SRGN, NCF2, ANXA1, PPIC,
SOX9, CLEC7A, IER5, CD200, CASP1, MME, ACAA2, FABP5, CD209, CCN2, DACT1, RGS10, CIB1, KLRB1, KLK10, INHBB, NUPR1, CXCL3, HOPX, SELE, SULT1C2, TWIST1, TMEM14A, GAS6, MAGEA3,
EVI2A, S100A9, NMU, CD52, KLF10, LGALS4, S100A2, GCNT3, LCN2, MS4A4A, PLAT, SAR1B, CD86, IFI27, FCGR2A, PDLIM4, PCOLCE, RNASE1
